Organism: Homo sapiens
Source: Enrichr library Disease Perturbations from GEO
Set type: genes differentially expressed in disease samples or models against controls
Resource: http://www.ncbi.nlm.nih.gov/geo/

Up-regulated or higher (148):
A2M, ACTG2, ADAMDEC1, ANXA1, ANXA2, ANXA3, APEX1, APOC1, ASPN, ATF3, ATN1, BASP1, C14ORF113, C1QA, C1QB, C1QC, CCL2, CCND2, CD48, CD53, CD9, CDH1, CDH11, CDH3, CDK4,
CFHR3, COL1A1, COL3A1, COL4A2, COL5A2, CRIP1, CRISPLD1, CSN3, CTHRC1, CTSB, CXCL9, CXCR4, DDX39B, DERA, DIRC1, DMRT3, DNMT3L, DPP3, DPPA4, DUSP6, EHHADH, EMG1, EPCAM, EPRS1, ERP27,
ESM1, FCGR3A, FKBP1A, FLNC, FMOD, FTL, FURIN, FZD7, GAP43, GDF3, GOLT1B, GPC3, GPM6B, GSTP1, H1-0, HAPLN1, HBB, HLA-A, HLA-DPA1, HLA-DPB1, HLA-F, HLA-G, HOXB2, HOXD3, HS2ST1,
ID1, IER2, KCNJ8, KRAS, KRT8, LAMB1, LEFTY1, LFNG, LILRB2, LUM, LY6E, LYN, MAGOHB, MDK, MED1, MEST, MFAP2, MMP19, MMP9, MRPL15, MSN, MTARC1, NDUFA9, NFE2L3, NNAT,
NOP56, P3H3, PDPN, PGAP4, PHLDB2, PLA2G7, PLS3, PNP, PODXL, POSTN, PPIA, PRDX1, RAC1, RESF1, RGS10, RP11-78J21.1, RPL10, RPL18, RPL28, RPS19, RPS9, S1PR1, SALL2, SEMA4C, SEMA6D,
SERPINA1, SHC1, SIGMAR1, SLC29A1, SLC2A1, SLC33A1, SLC38A2, SLC44A1, SPINK1, SULT1C2, TATDN2, TBX3, TGFBI, TMEM51, TOMM70, TRO, TTR, USP18, UTP14C, VOPP1, XPO5, ZFP36L2, ZMIZ1

Down-regulated or lower (452):
ABHD1, ABHD17B, ACAT1, ACE2, ACRV1, ACSL6, ACTL10, ACTL7A, ACTRT3, ADAD1, ADAM2, ADAM20, ADAM30, ADAM32, ADCY10, ADGRG1, AFF4, AKIRIN1, ALDH1A1, AMOTL1, AMZ2, ANKRD12, ANKRD20A2P, ANKRD7, ANXA9,
APH1B, AQP5, AREG, ARL4A, ART3, ASB9, ATL1, ATL3, ATP23, ATP5IF1, ATP6V1E2, ATP8A2, ATP8B3, AURKC, B3GALT4, BAG1, BBS5, BCL2L14, BEX1, BNC1, BPI, BRIP1, BTBD1, C1QTNF3, C21orf91,
C22orf23, C2orf42, C3orf18, C4orf17, CAB39L, CADM1, CALR3, CARF, CATSPER2, CCDC112, CCDC121, CCDC126, CCDC146, CCDC181, CCDC7, CCN5, CCNA1, CCNH, CCNO, CCT6B, CDH18, CDKN2D, CDKN3, CDY2A, CENPU,
CEP112, CEP43, CETN3, CFAP300, CFAP36, CHGA, CHODL, CKLF, CKS2, CLEC3B, CLGN, CLPB, CLU, CMC2, CMTM2, CNN1, CNOT10, COPRS, COPS3, COX7A2, COXFA4L3, CPE, CPLX1, CPT1B, CPXCR1,
CREM, CRISP2, CST9L, CSTL1, CTSF, CTSV, CYB5D2, CYB5R2, DAW1, DBF4, DCAF6, DDHD1, DDX20, DDX43, DEF6, DKFZP434F142, DNAH7, DNAI4, DNAI7, DNAJB8, DNAJC18, DNAJC21, DNAL1, DNALI1, DRC8,
DYM, DYNC2I1, DYNLL2, DYNLRB2, DYRK3, DZIP1, DZIP3, ECRG4, EFCAB11, EFHC1, EID3, EIF4G3, EIF5A2, EPB41L3, FAM114A2, FAM174A, FAM216A, FAM241A, FAM24B, FANK1, FBXO25, FBXO31, FEM1B, FEM1C, FGD4,
FMC1, FRMPD1, G0S2, G2E3, GASK1A, GATM, GGA2, GID4, GK2, GKAP1, GLA, GLRX2, GMPS, GNG2, GPR135, GPR18, GRAMD1C, GRB14, GRIN2A, GSTA1, GSTA3, GSTM3, GTF2A2, GTSF1, H2AC11,
H2AC16, H2AC18, H2AC8, H2AJ, H3C3, H3C8, HAGH, HCFC2, HEMGN, HERC5, HINT3, HIP1, HIPK1, HMGB4, HPRT1, HSPA2, HSPB9, IFT22, IL38, INHBB, INSL3, INTS6, IZUMO2, JADE1, JAKMIP1,
JAM2, KATNA1, KCNH2, KCTD19, KEL, KHDRBS3, KIF18A, KIF27, KIF2A, KIF5B, KIF9, KLHDC9, KLHL11, KNL1, KNSTRN, KYNU, LACTB2, LDHC, LECT2, LGALS8, LIN7A, LINC00467, LINC00588, LOC136242, LOC389124,
LPGAT1, LRP8, LRRC34, LRRCC1, LYAR, LYZL2, LYZL4, LZTFL1, MAEL, MAGEA2B, MAGEA4, MAGEA9, MAGEC2, MAK, MAN1A1, MAPK1, MARCHF7, MDM4, MED26, MED7, MEX3B, MLF1, MNS1, MOB3A, MORN3,
MPC2, MS4A14, MS4A5, MYCBP, MYEF2, MYH3, MYOM2, NCOA4, NDUFAF3, NECTIN3, NGLY1, NKAPL, NKIRAS1, NKX3-1, NME5, NRIP3, NUCB2, NUDT11, NUP88, NXF3, ODAD4, OLAH, OOSP2, OPTN, OR7E24,
OSCP1, OSER1, OSR2, OVOS2P, PAGE1, PBK, PCDHB11, PCDHB2, PCDHB5, PCYT2, PDE8B, PDZD2, PER2, PFN4, PGR, PHTF1, PIANP, PIBF1, PIGV, PIK3R3, PKMYT1, PLK2, PPM1G, PPP1R13B, PPP1R2,
PPP2R3C, PPP3CC, PPP3R2, PRAME, PRKAA1, PRKACG, PRKAR2A, PRM2, PROX1, PRSS12, PRSS54, PRSS55, PSMG1, PSORS1C1, PTGDS, PTPMT1, PTTG1, PWWP3B, PXDNL, RAB3IP, RADIL, RANBP9, RBL2, REEP1, RIBC2,
RIMBP3, RIPOR2, RMND5B, RNF133, RNF141, RNF32, RNF6, RNFT1, ROPN1, ROPN1L, RSPH3, SAG, SAP30, SAXO1, SCCPDH, SCML1, SCOC, SCP2D1, SENP1, SEPTIN12, SERP2, SERPINA5, SERTAD2, SFMBT1, SIK3,
SKAP2, SLC16A6, SLC22A16, SLC25A33, SLC25A4, SLC26A8, SLC2A5, SLC6A16, SLCO4A1, SLCO6A1, SNX14, SOFU1, SORBS1, SOX30, SOX9, SPACA3, SPAG9, SPAM1, SPANXA1, SPANXC, SPANXD, SPATA7, SPATA9, SPMIP5, SPMIP6,
SRPK2, SRSF12, ST6GALNAC2, STAG3, STK33, STON1-GTF2A1L, SWT1, SYCP1, TBL2, TBP, TBPL1, TCEAL5, TCFL5, TCP11, TDRD7, TESMIN, TEX101, TEX14, TEX2, TEX35, TEX47, TF, THUMPD3, TIMD4, TIPARP,
TKTL1, TLE1, TLE3, TMBIM4, TMCO5A, TMEM108, TMF1, TNFSF4, TNP1, TNP2, TP53I13, TPGS2, TPP2, TRIM15, TRIM4, TRIP12, TSBP1, TSN, TSPY2, TSSK2, TTC12, TTC29, TTC39A, TUBA3D, UBE2J1,
UBR7, UBXN10, UIMC1, USP32, VCF1, VCX2, VCX3A, VCX3B, VCY, VENTX, WASF1, WASHC3, WDR53, YBX1, YBX2, YPEL1, ZBBX, ZCCHC14, ZFAND4, ZMYND12, ZNF121, ZNF157, ZNF516, ZNF596, ZNF646,
ZNF821, ZPBP

Gene set: Cancer of the testis C0153594 human GSE1818 sample 246
Study: GSE1818
